GSE131640 5 V 3 PROGESTERONE HUMAN
Homo sapiens, Enrichr library RummaGEO DrugPerturbations 2025

Study: GSE131640
Set type: genes differentially expressed after treatment with a drug or compound
Resource: https://rummageo.com/

Down-regulated or lower (7):
- AKR1C2 (aldo-keto reductase family 1 member C2)
- ANKRD33 (ankyrin repeat domain 33)
- APOBEC3G (apolipoprotein B mRNA editing enzyme catalytic subunit 3G)
- EFR3B (EFR3 homolog B)
- FAM90A12 (family with sequence similarity 90 member A12)
- HLA-DQA2 (major histocompatibility complex, class II, DQ alpha 2)
- LMO2 (LIM domain only 2)
